Organism: Homo sapiens
Source: Harmonizome dataset CMAP Signatures of Differentially Expressed Genes for Small Molecules
Set type: small molecule perturbation
Association: gene-small molecule associations by differential expression of gene following small molecule perturbation
Measurement: gene expression by microarray

Increased expression (99):
ABHD6 ABI2 ADGRL3 ANKFY1 ANKRD6 APBB2 AREG ATG3 ATP6V1A B4GALT1 BMP2K CALD1 CD59 CDON CDS1 CSHL1 CYP1B1 DOCK4 DUSP4 DYRK3 DZIP3 FAS FBXL18 FGF9 FGL2
FHL1 FNBP1L FSTL3 GALNT10 GBP1 GPM6B H2AC13 HEMK1 HLA-DRB4 IDS IGFBP5 IGKV3-20 IL12RB2 ITPR2 KATNB1 KIAA0485 L3MBTL1 LIMD1 LINC00597 LMAN1 LRP6 MAGEF1 MAN1A1 MAP2K6 MARCKS
MINDY1 MNMIP1 MPPE1 MTHFR NALF1 NLK NOX1 PCCA PCDH12 PCDHB17P PDGFRL PIK3C3 PIP5K1A PLS1 POU4F1 PRB1 PRKAR2A PRSS12 PTPRS QPCT RAB40B REEP1 RFPL1 RGS12 RHOBTB3
RPS6KA2 SCGB2A2 SEC61A2 SLC16A2 SLC22A17 SPTLC2 SRD5A1 STAP2 STEAP3 STRN3 TAF13 TBC1D9 THOC5 TNS2 TPD52 TPD52L1 TRAF1 TSPAN13 TUBB2A UROD WLS ZNF277 ZNF345 ZNF862

Decreased expression (99):
ACP3, ACY1, AFG3L2, ANKRD11, ANKRD55, ARFGAP1, ARID3B, ASCC2, BAP1, BATF, BOLA1, C11orf21, C2CD2, CAD, CASC3, CD38, CEBPE, CHMP7, CISH, CLSPN, CLTCL1, CLUH, CRTAP, CSF1R, DNAJC17,
DOLK, EXD2, FADS2, FAM174C, FES, FGR, FXN, GMPPA, GPATCH3, GRAMD1B, GRWD1, GYPC, IL17RA, IMPDH1, INPPL1, KIAA0894, LGALS9, LUC7L, MAFG, MAP3K20, MAP7D1, MBTD1, MED15, MEPCE, METTL8,
MINDY3, MON1B, MPDU1, MTG1, MYLIP, NCF1C, NHEJ1, NOC4L, NOTCH1, NR1D2, PEX26, PIM2, PKMYT1, PLEKHM2, POLR1B, PRKCZ, PRRG4, PUS1, QTRT1, RAD54L, RETN, RETSAT, RGS13, RGS19, SARS2,
SEMA4D, SENP2, SH2D3C, SLC25A22, SLC39A4, SMU1, SNIP1, SUPT3H, SUV39H1, TERT, TEX2, TMED1, TMEM164, TNIP1, TTC4, USP5, VAV1, VOPP1, VPS39, WT1-AS, XKR8, ZNF212, ZNF721, ZNF787

Gene list: valproic acid-1181
